CRCGN009_HEPG2_24H:N21
Homo sapiens, Harmonizome dataset Carcinogenome Chemical Perturbation Carcinogenicity Signatures

auramine-o 9.9 um perturbation at 24 h in HEPG2 (Carcinogenome)

Set type: small molecule perturbation
Association: gene-small molecule perturbation associations by differential expression of gene following small molecule perturbation
Measurement: gene expression by L1000 assay

Increased expression (74):
- CHMP6 (charged multivesicular body protein 6)
- PPARG (peroxisome proliferator activated receptor gamma)
- CDPF1 (cysteine rich DPF motif domain containing 1)
- ABCC5 (ATP binding cassette subfamily C member 5)
- INPP1 (inositol polyphosphate-1-phosphatase)
- RRS1 (regulator of ribosome synthesis 1)
- BLCAP (BLCAP apoptosis inducing factor)
- GNAI1 (G protein subunit alpha i1)
- MAP7 (microtubule associated protein 7)
- KLHL21 (kelch like family member 21)
- DYNLT3 (dynein light chain Tctex-type 3)
- CLPX (caseinolytic mitochondrial matrix peptidase chaperone subunit X)
- ABHD4 (abhydrolase domain containing 4, N-acyl phospholipase B)
- CASP2 (caspase 2)
- CNPY3 (canopy FGF signaling regulator 3)
- UBQLN2 (ubiquilin 2)
- IKBKE (inhibitor of nuclear factor kappa B kinase subunit epsilon)
- H2BC12 (H2B clustered histone 12)
- DNAJB2 (DnaJ heat shock protein family (Hsp40) member B2)
- NOL3 (nucleolar protein 3)
- TERF2IP (TERF2 interacting protein)
- LCN2 (lipocalin 2)
- PSMB8 (proteasome 20S subunit beta 8)
- LPAR2 (lysophosphatidic acid receptor 2)
- P4HTM (prolyl 4-hydroxylase, transmembrane)
- RPL39L (ribosomal protein L39 like)
- ADGRE5 (adhesion G protein-coupled receptor E5)
- ADRB2 (adrenoceptor beta 2)
- CCP110 (centriolar coiled-coil protein 110)
- GAREM1 (GRB2 associated regulator of MAPK1 subtype 1)
- ARID5B (AT-rich interaction domain 5B)
- LSR (lipolysis stimulated lipoprotein receptor)
- BACE2 (beta-secretase 2)
- INPP4B (inositol polyphosphate-4-phosphatase type II B)
- DIPK1A (divergent protein kinase domain 1A)
- RAB21 (RAB21, member RAS oncogene family)
- H2BC21 (H2B clustered histone 21)
- FOSL1 (FOS like 1, AP-1 transcription factor subunit)
- CPSF4 (cleavage and polyadenylation specific factor 4)
- E2F2 (E2F transcription factor 2)
- PLS1 (plastin 1)
- SESN1 (sestrin 1)
- RPP38 (ribonuclease P/MRP subunit p38)
- TBL1XR1 (TBL1X/Y related 1)
- PPP2R5E (protein phosphatase 2 regulatory subunit B'epsilon)
- MAPKAPK5 (MAPK activated protein kinase 5)
- ZDHHC11B (zDHHC palmitoyltransferase 11B (putative))
- KHDC4 (KH domain containing 4, pre-mRNA splicing factor)
- AXIN1 (axin 1)
- VAT1 (vesicle amine transport 1)
- SFTPB (surfactant protein B)
- HSPB1 (heat shock protein family B (small) member 1)
- GPKOW (G-patch domain and KOW motifs)
- ANKRD10 (ankyrin repeat domain 10)
- VGLL4 (vestigial like family member 4)
- ALAS1 (5'-aminolevulinate synthase 1)
- MTHFD2 (methylenetetrahydrofolate dehydrogenase (NADP+ dependent) 2, methenyltetrahydrofolate cyclohydrolase)
- KCNK1 (potassium two pore domain channel subfamily K member 1)
- SQSTM1 (sequestosome 1)
- CCDC57 (coiled-coil domain containing 57)
- DNMT3A (DNA methyltransferase 3 alpha)
- MOK (MOK protein kinase)
- SLC75A1 (solute carrier family 75 member 1)
- ZBTB25 (zinc finger and BTB domain containing 25)
- UBE2L6 (ubiquitin conjugating enzyme E2 L6)
- BYSL (bystin like)
- TBC1D31 (TBC1 domain family member 31)
- KIF3A (kinesin family member 3A)
- MNAT1 (MNAT1 component of CDK activating kinase)
- DOCK5 (dedicator of cytokinesis 5)
- NR1H2 (nuclear receptor subfamily 1 group H member 2)
- GNA11 (G protein subunit alpha 11)
- BMP10 (bone morphogenetic protein 10)
- CEBPZ (CCAAT enhancer binding protein zeta)

Decreased expression (57):
- HERPUD1 (homocysteine inducible ER protein with ubiquitin like domain 1)
- ST6GALNAC2 (ST6 N-acetylgalactosaminide alpha-2,6-sialyltransferase 2)
- IARS2 (isoleucyl-tRNA synthetase 2, mitochondrial)
- PCNA (proliferating cell nuclear antigen)
- SLC35F2 (solute carrier family 35 member F2)
- CASP7 (caspase 7)
- MELK (maternal embryonic leucine zipper kinase)
- PLEKHJ1 (pleckstrin homology domain containing J1)
- VDAC1 (voltage dependent anion channel 1)
- PKIG (cAMP-dependent protein kinase inhibitor gamma)
- SLC25A13 (solute carrier family 25 member 13)
- TOP2A (DNA topoisomerase II alpha)
- RSU1 (Ras suppressor protein 1)
- NT5DC2 (5'-nucleotidase domain containing 2)
- HMGA2 (high mobility group AT-hook 2)
- ZMIZ1 (zinc finger MIZ-type containing 1)
- RFC2 (replication factor C subunit 2)
- CSK (C-terminal Src kinase)
- CNDP2 (carnosine dipeptidase 2)
- PCCB (propionyl-CoA carboxylase subunit beta)
- LDHD (lactate dehydrogenase D)
- SNX11 (sorting nexin 11)
- IDH1 (isocitrate dehydrogenase (NADP(+)) 1)
- CDK1 (cyclin dependent kinase 1)
- CCNB1 (cyclin B1)
- DERA (deoxyribose-phosphate aldolase)
- SYNE2 (spectrin repeat containing nuclear envelope protein 2)
- NRIP1 (nuclear receptor interacting protein 1)
- HMGCR (3-hydroxy-3-methylglutaryl-CoA reductase)
- ZW10 (zw10 kinetochore protein)
- TCTN1 (tectonic family member 1)
- POLE2 (DNA polymerase epsilon 2, accessory subunit)
- HYOU1 (hypoxia up-regulated 1)
- MYBL2 (MYB proto-oncogene like 2)
- PGM1 (phosphoglucomutase 1)
- FHL2 (four and a half LIM domains 2)
- MYLK (myosin light chain kinase)
- AURKB (aurora kinase B)
- HADH (hydroxyacyl-CoA dehydrogenase)
- CCNB2 (cyclin B2)
- SLC7A5 (solute carrier family 7 member 5)
- STMN1 (stathmin 1)
- PHKB (phosphorylase kinase regulatory subunit beta)
- PSRC1 (proline and serine rich coiled-coil 1)
- SUV39H1 (SUV39H1 histone lysine methyltransferase)
- UBE2C (ubiquitin conjugating enzyme E2 C)
- PSMG1 (proteasome assembly chaperone 1)
- TMED10 (transmembrane p24 trafficking protein 10)
- NUCB2 (nucleobindin 2)
- ANO10 (anoctamin 10)
- DHRS7 (dehydrogenase/reductase 7)
- NNT (nicotinamide nucleotide transhydrogenase)
- KDM3A (lysine demethylase 3A)
- BIRC2 (baculoviral IAP repeat containing 2)
- CYFIP1 (cytoplasmic FMR1 interacting protein 1)
- NSDHL (NAD(P) dependent 3-beta-hydroxysteroid dehydrogenase NSDHL)
- MSRA (methionine sulfoxide reductase A)
